Asciminib_SNU-1
Homo sapiens, Harmonizome dataset Tahoe Therapeutics Tahoe 100M Perturbation Atlas

Asciminib perturbation in SNU-1 cell line (Tahoe Therapeutics)

Set type: drug perturbation
Association: gene-drug perturbation associations by differential expression of gene following drug perturbation
Measurement: gene expression by RNA-seq

Increased expression (100):
EIF4A2, TMSB4X, GOLGA4, SQSTM1, PPP2R2A, DSCAM, ZNF292, PPP3CA, CD47, CAMTA1, ITGB1, HSP90AB1, ZEB1, RPL3, CRY1, TMEM65, NBAS, ZFAND3, PLK2, EVI5, GSK3B, RTN4, SOX6, ADAM10, TXNIP,
IBTK, NCKAP1, PRPF38B, CCNL1, COPA, PPP1R15A, XPO1, ZNF644, CNOT6L, RBPJ, COG5, ELOVL5, ECT2, ADAM9, HIVEP2, ZNF608, CASC3, KDM6A, KMT2E, VMP1, NUP58, SYNCRIP, WDR43, DYNC1H1, YAP1,
PHC3, RBM25, RAD23B, DHX15, MKLN1, RPL4, PDGFC, ECPAS, TBL1XR1, ACTR3, SUCO, TM9SF3, DENND4A, PTEN, PTBP2, SCAF8, BIRC6, CDC73, GNPDA1, UBE2D3, HNRNPR, MYL6, NPM1, VPS13A, YTHDC1,
EEF1A1, AMOTL2, CHD1, UBE2E1, EML4, COG6, PUM2, TNRC6B, QKI, HNRNPA1, CEP250, CRIM1, ARHGEF10, OGA, BTAF1, PCBP2, UBR5, NCEH1, SPRED2, SET, CEP95, VAPA, SEC23A, ANKRD12, USP9X

Decreased expression (100):
- GAPDH (glyceraldehyde-3-phosphate dehydrogenase)
- PTMA (prothymosin alpha)
- RBMS3 (RNA binding motif single stranded interacting protein 3)
- B3GALT1 (beta-1,3-galactosyltransferase 1)
- TPT1 (tumor protein, translationally-controlled 1)
- PDE4D (phosphodiesterase 4D)
- FOXP1 (forkhead box P1)
- RPS6 (ribosomal protein S6)
- RPS8 (ribosomal protein S8)
- ACTG1 (actin gamma 1)
- GLI3 (GLI family zinc finger 3)
- RPL35A (ribosomal protein L35a)
- PKM (pyruvate kinase M1/2)
- RPL34 (ribosomal protein L34)
- INPP4B (inositol polyphosphate-4-phosphatase type II B)
- RPLP1 (ribosomal protein lateral stalk subunit P1)
- MYO5C (myosin VC)
- PDE4B (phosphodiesterase 4B)
- HSPA5 (heat shock protein family A (Hsp70) member 5)
- NPAS2 (neuronal PAS domain protein 2)
- CPED1 (cadherin like and PC-esterase domain containing 1)
- RPL9 (ribosomal protein L9)
- RPS19 (ribosomal protein S19)
- RPL26 (ribosomal protein L26)
- TMSB10 (thymosin beta 10)
- RPL31 (ribosomal protein L31)
- RPL36 (ribosomal protein L36)
- GLI2 (GLI family zinc finger 2)
- S100A6 (S100 calcium binding protein A6)
- EIF4G3 (eukaryotic translation initiation factor 4 gamma 3)
- RPLP2 (ribosomal protein lateral stalk subunit P2)
- BMP10 (bone morphogenetic protein 10)
- RPS25 (ribosomal protein S25)
- RPL8 (ribosomal protein L8)
- CCND1 (cyclin D1)
- RPS29 (ribosomal protein S29)
- EGFR (epidermal growth factor receptor)
- HSP90B1 (heat shock protein 90 beta family member 1)
- RPS21 (ribosomal protein S21)
- PFN1 (profilin 1)
- DLG1 (discs large MAGUK scaffold protein 1)
- RACK1 (receptor for activated C kinase 1)
- RPL7A (ribosomal protein L7a)
- STAT1 (signal transducer and activator of transcription 1)
- GCNT1 (glucosaminyl (N-acetyl) transferase 1)
- S100A10 (S100 calcium binding protein A10)
- RPL32 (ribosomal protein L32)
- S100A4 (S100 calcium binding protein A4)
- RPS23 (ribosomal protein S23)
- HSPB1 (heat shock protein family B (small) member 1)
- CACNB4 (calcium voltage-gated channel auxiliary subunit beta 4)
- RPL19 (ribosomal protein L19)
- RPL23 (ribosomal protein L23)
- RPS13 (ribosomal protein S13)
- HSP90AA1 (heat shock protein 90 alpha family class A member 1)
- SLC1A3 (solute carrier family 1 member 3)
- AHNAK (AHNAK nucleoprotein)
- NFIA (nuclear factor I A)
- S100A9 (S100 calcium binding protein A9)
- RPS16 (ribosomal protein S16)
- CYB5B (cytochrome b5 type B)
- IFI16 (interferon gamma inducible protein 16)
- HDAC9 (histone deacetylase 9)
- ARL4C (ARF like GTPase 4C)
- ALDH1A2 (aldehyde dehydrogenase 1 family member A2)
- RPL11 (ribosomal protein L11)
- TM4SF1 (transmembrane 4 L six family member 1)
- DPYD (dihydropyrimidine dehydrogenase)
- PRUNE2 (prune homolog 2 with BCH domain)
- RPL28 (ribosomal protein L28)
- RPLP0 (ribosomal protein lateral stalk subunit P0)
- DIAPH3 (diaphanous related formin 3)
- GSE1 (Gse1 coiled-coil protein)
- EXOC6B (exocyst complex component 6B)
- FTL (ferritin light chain)
- NAV2 (neuron navigator 2)
- BABAM2 (BRISC and BRCA1 A complex member 2)
- RPS15 (ribosomal protein S15)
- SP100 (SP100 nuclear body protein)
- RPS27 (ribosomal protein S27)
- RIGI (RNA sensor RIG-I)
- RABGAP1L (RAB GTPase activating protein 1 like)
- BMP2K (BMP2 inducible kinase)
- CEP112 (centrosomal protein 112)
- NBEA (neurobeachin)
- PDE7B (phosphodiesterase 7B)
- KHDRBS1 (KH RNA binding domain containing, signal transduction associated 1)
- TNFRSF11B (TNF receptor superfamily member 11b)
- CUX1 (cut like homeobox 1)
- TUBB (tubulin beta class I)
- SMYD3 (SET and MYND domain containing 3)
- RPS27A (ribosomal protein S27a)
- HMGB1 (high mobility group box 1)
- PARP14 (poly(ADP-ribose) polymerase family member 14)
- FLNB (filamin B)
- RPL37A (ribosomal protein L37a)
- HLA-B (major histocompatibility complex, class I, B)
- BPTF (bromodomain PHD finger transcription factor)
- RPS2 (ribosomal protein S2)
- ANXA1 (annexin A1)
